Organism: Homo sapiens
Source: Harmonizome dataset LINCS L1000 CMAP CRISPR Knockout Consensus Signatures
Set type: gene perturbation
Association: gene-gene associations by differential expression of gene A following perturbation of gene B
Measurement: gene expression by L1000 assay

Increased expression (249):
RPS4Y1, EIF1AY, KDM5D, GAPDH, ADIRF, RPA3, FGFR3, TNFSF13B, DDX3Y, CLU, CCNB2, KIF14, TMT1A, SLC3A1, ADH1B, SPC25, FASN, MAD2L1, ELOVL6, CD9, RAPGEF5, POLE2, HELLS, HMGB3, GINS1,
RAD51AP1, TXNDC9, NETO2, PCK1, GINS2, RBM3, RRM2, DEGS1, PBK, JCHAIN, SLC37A4, NUSAP1, DCXR, CCNA2, ITGB3BP, ERI2, CHRDL1, CPOX, CENPU, TEX30, HADHA, PRKACB, PHTF2, SAP30, NEK2,
ASPM, SLC6A8, CDC45, DDHD2, INSIG1, CXCL14, E2F8, OIP5, RNASE1, C7, SYT1, CD52, GGH, GPSM2, ZNF124, LEPR, LBR, BRCA1, RACGAP1, LPAR1, FKBP1B, COMMD8, NMU, PRDX2, IL7R,
USP1, DLGAP5, CCL19, KIF20A, BIRC5, GTSE1, ABCC4, PRIM1, TK1, CKS1B, C1orf174, CPB1, ECHDC3, FANCI, TMEM106B, SNRPG, VCAM1, LAPTM4B, LSM6, HBB, SUV39H1, CDK1, HMMR, FBXO5, HOPX,
CPA3, IDH2, PPARG, RMI1, CCNF, CDC7, KIF15, ZNF652, SRGN, ESR1, RLIG1, SEC23A, LSM2, NCAPD3, FRZB, FASTKD3, APIP, IARS2, NUCKS1, PRC1, TPSAB1, AQP1, VRK1, NDUFA6, POGLUT2,
HOXC10, SYNGR3, KIF18B, KIF11, NPY1R, HMGN5, ATF1, MYBL1, PRKAR2B, CNIH4, ANPEP, PLA2G12A, PAK1IP1, CCNE2, STMN1, DSCC1, HAT1, CENPF, NSL1, TMEM14B, TOP2A, FBXO3, COBLL1, CDKN1B, BARD1,
TMEM106C, MCM6, ZBTB20, CST7, NEMP1, PIR, CDCA4, TYRP1, FABP1, APMAP, KRAS, GLB1, GUCY1B1, CFD, MMD, FST, CBX3, COXFA4, PRPF4, TMX4, COL4A3, ZNF329, NUP43, DMAC2L, FAR2,
PARPBP, NDC80, SMC2, EIF4E, LANCL1, NHS, ELANE, MT1E, RSBN1, AURKA, ADAM9, SELENOP, HILPDA, UGT2B17, PEX11A, CTSW, PENK, PIMREG, KIF18A, DCK, FEN1, SPCS3, HBD, RBX1, CBR4,
TMPO, NCAPG, CISH, BDH1, ISOC1, ISYNA1, RAD54B, DEFB1, AGPAT5, USP9Y, G3BP1, MELK, ZNF217, FXYD2, RBBP8, ESPL1, DHRS11, CDT1, PKD2, TTK, DNAJC15, SUZ12, ACAT1, GCA, FABP6,
ABHD18, MCOLN1, TMSB15A, SMAD6, CETN3, HOXD1, MRTFB, SOCS5, TSNAX, NDUFB6, DCLK1, OXCT1, IFT74, EHHADH, CLGN, ATP5ME, RFC3, OLFM1, PCLAF, ZCCHC10, SCD, SEMA4C, HGSNAT, MYO5C

Decreased expression (249):
XIC, CXCL8, TFF1, CLTB, MVP, AKR1B10, TSPAN8, KRT7, TM4SF1, HMOX1, TCN1, H2AC6, GNAS, TNNC1, GCNT3, PODXL, ABLIM1, RELB, DNAJB2, KLF4, PAM, CCN2, IL32, RALB, FHL2,
ADAMTS5, IRS2, TRIM16, YBX3, EGR1, H2BC5, ZDHHC6, SOX9, SPATS2L, MYBPC1, KLK11, S100A10, JUNB, CD55, NRCAM, PPP1R15A, MXRA5, PALLD, H2BC12, LAMB3, GBP2, SGK1, KYNU, HSPB8, MYOF,
CNTN1, TFF2, SAT1, CXCL5, MARCKSL1, TGM2, PLK2, LGALS4, MLPH, MUC5AC, PEG3, IRF1, SERPINB5, CDKN1A, BASP1, FMOD, FNDC3B, KLK10, CD14, VGLL4, TTN, KRT17, COL15A1, ALDH3B1, PLAUR,
STX1A, MAFB, ZMAT3, AHNAK, CTSE, CREB3L1, STC1, NEAT1, VNN1, IL1RN, WLS, TNFRSF10B, HSPA1A, OLFML2A, RRP12, PHLDA2, RIPK2, ATF3, KLF6, CXCL1, MAP4K4, PDZK1IP1, H1-2, TSPAN1, HSPB1,
FGF1, TGFA, CDA, IFRD2, VLDLR, SLC2A5, VILL, FCGBP, SIK1, ABHD4, DDX3X, DNAJA1, SLPI, PRNP, POLDIP2, GASK1B, EPS8L2, PRSS23, AHNAK2, INHBB, CRYAB, TIPARP, SLC4A4, HSPA6, NFKBIA,
ANXA3, SULT1C2, LIPG, FOSL2, MTMR11, MAP7, DKK1, GABRP, ALOX5AP, RRAD, CAPN3, RSRC2, HLA-B, ADM, ACTA1, PGGHG, SAMD9, PLK3, F5, ARHGEF3, IKBKE, CX3CR1, LAT2, SRSF5, AZGP1,
NCOR2, LAMC2, PMAIP1, GRAMD1B, C3, DST, CTSB, WARS1, HACD1, SLC7A7, ASAP1, GFPT2, CKM, MX2, PFKP, GLRX, STAT1, GSN, OPHN1, COL7A1, MLLT11, DUSP5, CHI3L2, KRT19, SLC67A1,
HSPH1, FLNB, CHP1, STUB1, SERPINB4, TAGLN2, KRT8, NCAM1, MCL1, ISG20, TNFRSF12A, MTUS1, SCD5, BAG3, EPB41L3, SAMD4A, PI3, ALDH1A1, ELL2, LIMCH1, SERPINB1, TRIP6, SLC39A14, C1S, TRIM29,
BCL3, PIEZO2, ECM1, TENT5A, MAFF, CLIC3, BTG2, SLC35F2, SMC1A, CHST2, PNMA2, RAI14, IFI27, MCM2, CLEC2B, BHLHE41, RNASET2, WWC1, GOLM1, MYRF, TNFSF10, VCL, AIM2, EIF2S3, ANXA1,
MUC5B, AKR1B1, ACAA1, ATF4, LXN, CSRP3, MARCHF3, FOSL1, ITPKB, MBOAT7, LAMA2, RRAGD, FSTL3, MTCH1, MYL2, ZC3H12A, CRISPLD2, IER5, TICAM1, GSTA1, CYP24A1, GRAMD2B, PERP, CTSL

Gene list: XCL1
chemokine (C motif) ligand 1. This antimicrobial gene encodes a member of the chemokine superfamily. Chemokines function in inflammatory and immunological responses, inducing leukocyte migration and activation. The encoded protein is a member of the C-chemokine subfamily, retaining only two of four cysteines conserved in other chemokines, and is thought to be specifically chemotactic for T cells. This gene and a closely related family member are located on the long arm of chromosome 1. [provided by RefSeq, Sep 2014] (NCBI Entrez Gene Database, 6375)
Link: https://ncbi.nlm.nih.gov/gene/6375
